CPC012 A549 6H-BRD-K61776140-10.0
Homo sapiens, Enrichr library LINCS L1000 Chem Pert

Set type: genes differentially expressed after treatment with a drug or compound
Resource: https://clue.io/

Up-regulated or higher (89):
- ABI2 (abl interactor 2)
- ACSF2 (acyl-CoA synthetase family member 2)
- ADH5 (alcohol dehydrogenase 5 (class III), chi polypeptide)
- ALDH7A1 (aldehyde dehydrogenase 7 family member A1)
- ALDOB (aldolase, fructose-bisphosphate B)
- AP2S1 (adaptor related protein complex 2 subunit sigma 1)
- ARFRP1 (ARF related protein 1)
- ARHGAP12 (Rho GTPase activating protein 12)
- ARHGEF3 (Rho guanine nucleotide exchange factor 3)
- ARHGEF7 (Rho guanine nucleotide exchange factor 7)
- ARPC4 (actin related protein 2/3 complex subunit 4)
- ASB4 (ankyrin repeat and SOCS box containing 4)
- ATP6V0C (ATPase H+ transporting V0 subunit c)
- BCR (BCR activator of RhoGEF and GTPase)
- C11orf71 (chromosome 11 open reading frame 71)
- C2CD5 (C2 calcium dependent domain containing 5)
- C5 (complement C5)
- CASP10 (caspase 10)
- CBLL1 (Cbl proto-oncogene like 1)
- CCKAR (cholecystokinin A receptor)
- CCL25 (C-C motif chemokine ligand 25)
- CD4 (CD4 molecule)
- CD40 (CD40 molecule)
- CDC14A (cell division cycle 14A)
- CDH3 (cadherin 3)
- CEP76 (centrosomal protein 76)
- COL1A1 (collagen type I alpha 1 chain)
- COPZ2 (coat protein complex I subunit zeta 2)
- CPED1 (cadherin like and PC-esterase domain containing 1)
- CRBN (cereblon)
- CREB1 (cAMP responsive element binding protein 1)
- CYP2J2 (cytochrome P450 family 2 subfamily J member 2)
- DENR (density regulated re-initiation and release factor)
- DHX9 (DExH-box helicase 9)
- DYNC2LI1 (dynein cytoplasmic 2 light intermediate chain 1)
- EIF3M (eukaryotic translation initiation factor 3 subunit M)
- ENSA (endosulfine alpha)
- EPN2 (epsin 2)
- EPOR (erythropoietin receptor)
- EPS8 (EGFR pathway substrate 8, signaling adaptor)
- FBXL12 (F-box and leucine rich repeat protein 12)
- FERMT2 (FERM domain containing kindlin 2)
- FSCN1 (fascin actin-bundling protein 1)
- GLP2R (glucagon like peptide 2 receptor)
- GTSE1 (G2 and S-phase expressed 1)
- HEMK1 (HemK methyltransferase 1, mitochondrial release factors N(5)-glutamine)
- HMOX2 (heme oxygenase 2)
- HSD17B11 (hydroxysteroid 17-beta dehydrogenase 11)
- IL6ST (interleukin 6 cytokine family signal transducer)
- ITGB3 (integrin subunit beta 3)
- JPT2 (Jupiter microtubule associated homolog 2)
- JUN (Jun proto-oncogene, AP-1 transcription factor subunit)
- KAZN (kazrin, periplakin interacting protein)
- L1CAM (L1 cell adhesion molecule)
- LAMB4 (laminin subunit beta 4)
- MAPKBP1 (mitogen-activated protein kinase binding protein 1)
- MLLT11 (MLLT11 transcription factor 7 cofactor)
- MNAT1 (MNAT1 component of CDK activating kinase)
- MVB12B (multivesicular body subunit 12B)
- NFIB (nuclear factor I B)
- NOTCH1 (notch receptor 1)
- NOX1 (NADPH oxidase 1)
- NPBWR2 (neuropeptides B and W receptor 2)
- NPRL3 (NPR3 like, GATOR1 complex subunit)
- NR2F6 (nuclear receptor subfamily 2 group F member 6)
- PAIP1 (poly(A) binding protein interacting protein 1)
- PHKB (phosphorylase kinase regulatory subunit beta)
- PLSCR2 (phospholipid scramblase 2)
- PLSCR4 (phospholipid scramblase 4)
- PMP22 (peripheral myelin protein 22)
- PMPCA (peptidase, mitochondrial processing subunit alpha)
- PNLIPRP2 (pancreatic lipase related protein 2 (gene/pseudogene))
- PPARG (peroxisome proliferator activated receptor gamma)
- PRKAG2 (protein kinase AMP-activated non-catalytic subunit gamma 2)
- PTK2B (protein tyrosine kinase 2 beta)
- PTMA (prothymosin alpha)
- RARB (retinoic acid receptor beta)
- RNASEH2A (ribonuclease H2 subunit A)
- SERPINB3 (serpin family B member 3)
- SLC29A1 (solute carrier family 29 member 1 (Augustine blood group))
- SNCA (synuclein alpha)
- ST3GAL6 (ST3 beta-galactoside alpha-2,3-sialyltransferase 6)
- TGFB2 (transforming growth factor beta 2)
- TMT1A (thiol methyltransferase 1A)
- TRIM13 (tripartite motif containing 13)
- UTP25 (UTP25 small subunit processome component)
- XK (X-linked Kx blood group antigen, Kell and VPS13A binding protein)
- ZNF512B (zinc finger protein 512B)
- ZNF821 (zinc finger protein 821)

Down-regulated or lower (31):
- ABHD2 (abhydrolase domain containing 2, acylglycerol lipase)
- ADCK2 (aarF domain containing kinase 2)
- ADGRE5 (adhesion G protein-coupled receptor E5)
- ARHGEF2 (Rho/Rac guanine nucleotide exchange factor 2)
- BCKDHB (branched chain keto acid dehydrogenase E1 subunit beta)
- BGN (biglycan)
- CALU (calumenin)
- CENPC (centromere protein C)
- CEP164 (centrosomal protein 164)
- CHST3 (carbohydrate sulfotransferase 3)
- CNIH1 (cornichon family member 1)
- DDX27 (DEAD-box helicase 27)
- DKFZP434A062 (uncharacterized LOC26102)
- DPY19L2P2 (DPY19L2 pseudogene 2)
- DYRK1A (dual specificity tyrosine phosphorylation regulated kinase 1A)
- EED (embryonic ectoderm development)
- FABP3 (fatty acid binding protein 3)
- FKBP4 (FKBP prolyl isomerase 4)
- FZR1 (fizzy and cell division cycle 20 related 1)
- HNRNPL (heterogeneous nuclear ribonucleoprotein L)
- HS3ST1 (heparan sulfate-glucosamine 3-sulfotransferase 1)
- KCNAB1 (potassium voltage-gated channel subfamily A regulatory beta subunit 1)
- MCFD2 (multiple coagulation factor deficiency 2, ER cargo receptor complex subunit)
- NOX5 (NADPH oxidase 5)
- NR0B1 (nuclear receptor subfamily 0 group B member 1)
- NR0B2 (nuclear receptor subfamily 0 group B member 2)
- NR4A3 (nuclear receptor subfamily 4 group A member 3)
- PDGFA (platelet derived growth factor subunit A)
- PIGF (phosphatidylinositol glycan anchor biosynthesis class F)
- SESN1 (sestrin 1)
- SUB1 (SUB1 regulator of transcription)
